Organism: Rattus norvegicus
Source: Enrichr library TG GATES 2020
Set type: genes differentially expressed in rat or human cells and tissues after a compound
Resource: https://toxico.nibiohn.go.jp/english/

Genes (2467):
2810025M15Rikl, Aadac, Aadat, Aarsd1, Aass, Aatf, Abat, Abca8a, Abcb11, Abcb1a, Abcb9, Abcc2, Abcc3, Abcc4, Abcc5, Abcc6, Abcc8, Abcc9, Abcd1, Abcd3, Abhd1, Abhd14a, Abhd15, Abhd17a, Abhd5,
Abhd6, Abi1, Abi2, Abitram, Ablim3, Abt1, Acaca, Acacb, Acad10, Acad11, Acad8, Acat1, Acbd6, Acly, Acmsd, Acot1, Acot4, Acot9, Acox2, Acox3, Acp5, Acp6, Acsl1, Acsl5, Acsm3,
Acss2, Acss3, Actn2, Actr1a, Actr6, Actr8, Acyp1, Adam10, Adam8, Adam9, Adamts12, Adamts9, Adgrf5, Adgrl1, Adgrv1, Adh4, Adhfe1, Adi1, Adprh, Adprm, Adsl, Adtrp, Aen, Aff4, Afg2a,
Afg2b, Afg3l2, Aftph, Agfg1, Agpat3, Agps, Agrn, Agtr1a, Agxt, Ahi1, Ahsa1, Ahsp, Aida, Aifm2, Aimp1, Aimp2, Ajuba, Ak6, Akap12, Akap8l, Akip1, Akr1a1, Akr1b15, Akr1c1, Akr1c19,
Akr7a3, Akt1s1, Aktip, Alas1, Alas2, Albfm1, Aldh1a1, Aldh1l1, Aldh1l2, Aldh2, Aldh5a1, Aldh6a1, Aldh7a1, Aldoa, Alg1, Alg12, Alkbh1, Alkbh2, Alkbh5, Alox15, Alpl, Alyref, Amn1, Ampd2, Anapc10,
Anapc16, Anapc2, Anapc4, Ang, Angel2, Ankrd40, Ano7, Anp32b, Anp32e, Antxr2, Anxa2, Anxa4, Anxa5, Anxa7, Dao, Ap1s3, Ap2s1, Ap3s1, Ap4b1, Apex1, Aplnr, Apoa4, Apob, Apol7a, Apol9a,
Apom, Apon, Appbp2, Appl1, Aqp7, Arap1, Arap2, Arf6, Arfgef2, Por, Arfrp1, Arg2, Arhgap18, Arhgap5, Arhgdia, Arhgef15, Arhgef17, Arhgef28, Arih1, Arih2, Arl6, Arl6ip1, Arl6ip4, Armc6, Armc9,
Arpc3, Arpc4, Arpc5l, Arpp19, Arrdc3, Arsa, Arsb, As3mt, Asah1, Asah2, Asb5, Asf1a, Asgr1, Asgr2, Ash1l, Ash2l, Asl, Asns, Aspdh, Aspg, Atad3a, Atf3, Atf7ip, Atg101, Atoh8,
Atp11c, Atp2a2, Atp2b2, Atp2c1, Atp5if1, Atp6ap1l, Atp6v0b, Atp6v0e2, Atp6v1c1, Atp6v1d, Atp8b4, Atr, Atrn, Avpr1a, Awat1, Azgp1, Azin1, Azin2, B4galt5, Baat, Babam1, Bace1, Bag1, Bag5, Banf1,
Bap1, Baz1a, Bbox1, Bbs5, Bcap29, Bcat2, Bcl2l14, Bcl6b, Bcl7c, Bclaf3, Bdh1, Bdp1, Bex2, Bex3, Bex4, Bfar, Bicd2, Birc2, Bkgd, Bloc1s2, Bmf, Bop1, Brcc3-ps7, Brd10, Brf2,
Brix1, Bspry, Btbd10, Btbd3, Btd, Btg2, Btg3, Btrc, Bub3, Bud13, Bud23, Bud31, Bysl, C10h17orf100, C10h17orf58, C12h12orf43, C15h14orf93, C18h18orf54, C1h10orf143, C1h10orf62, C1h11orf24, C1h19orf12, C1h19orf48, C1h9orf40, C1qbp,
C1S1, C20h6orf136, C2cd2, C2cd2l, C2h5orf22, C3h9orf78, C4h2orf68, C7h8orf33, C8a, C8b, C8g, C8h15orf61, Ca2, Ca5a, Ca8, Cab39, Cab39l, Cabcoco1, Cacna1d, Cacul1, Cadps2, Calr3, Camsap2, Cand1, Cant1,
Capn10, Caprin1, Card19, Carhsp1, Carm1, Cars2, Cask, Casp6, Cbll1, CBM2, Cbx1, Cbx5, Cc2d1b, Ccar1, Ccdc107, Ccdc120, Ccdc124, Ccdc174, Ccdc181, Ccdc25, Ccdc34, Ccdc51, Ccdc61, Ccdc66, Ccdc68,
Ccdc86, Ccdc90b, Ccdc92, Ccdc93, Ccdc97, Ccl26, Ccnc, Ccnd1, Ccne2, Ccng1, Ccng2, Ccnk, Ccpg1, Cct2, Cct3, Cct4, Cct5, Cct6a, Cct7, Cct8, Cd14, Cd276, Cd44, Cd46, Cd63,
Cd74, Cdc23, Cdc25b, Cdc34, Cdc37, Cdc50b, Cdc73, Cdca8, Cdh13, Cdhr2, Cdipt, Cdk20, Cdk2ap1, Cdk2ap2, Cdk7, Cdkl2, Cdkn1a, Cdkn1b, Cdo1, Cdpf1, Cdr2, Cds1, Cdv3, Ceacam1, Cebpz,
Cela1, Celf5, Cenpk, Cenpl, Cenpn, Cep19, Cep57l1, Cep70, Cep76, Cers5, Ces1d, Ces1e, Cfh, Cflar, Cgn, Cgnl1, Cgref1, Cgrrf1, Chek2, Cherp, Chka, Chkb, Chlsn, Chmp1a, Chmp6,
Chordc1, Chpf, Chpt1, Chrd, Chrnb1, Ciao1, Ciao2b, Cibar1, Cidea, Cinp, Cipc, Cisd2, Cited2, Cks2, Clcn3, Clcn5, Cldn14, Cldn25, Cln3, Cln6, Clock, Clpp, Clpx, Clu, Clybl,
Cmc1, Cmss1, Cmtm6, Cmya5, Cnih4, Cnksr3, Cnn3, Cnnm3, Cnot10, Cnot11, Cnpy4, Coa3, Coa5, Coasy, Col18a1, Col1a1, Col4a5, Commd8, Comtd1, Cops2, Cops3, Cops5, Cops6, Coq10a, Coq10b,
Coq3, Coq8a, Corin, Coro2a, Cox14, Cox15, Cox18, Cpne3, Cpox, Cpped1, Cpq, Cpsf2, Cpsf6, Cptp, Creb3, Crem, Crip2, Crot, Crtc2, CRXOS, Crybg2, Cryl1, Csad, Csnk1g3, Csnk2a2,
Csrp1, Csrp2, Cst3, Cstf2, Cstf3, Cstpp1, Ctf1, Ctnnbl1, Ctps1, Ctps2, Ctr9, Ctsl, Cttn, Cttnbp2nl, Ctu2, Cutal, Cutc, Cux1, Cwc15, Cwc22, Cxadr, Cxcl12, Cxcl13, Cxcl16, Cxhxorf38,
Cxxc1, Cxxc5, Cyb561, Cyb5b, Cyb5r3, Cyfip2, Cyp17a1, Cyp1a1, Cyp1a2, Cyp2a1, Cyp2a2, Cyp2c6, Cyp2d3, Cyp2j10, Cyp2j3, Cyp2t1, Cyp39a1, Cyp3a9, Cyp4f4, Cyp4v3, Cyria, Cystm1, Cyth2, D2hgdh, Dab1,
Daglb, Dazap1, Dbp, Dcaf15, Dcaf17, Dcakd, Dclre1a, Dclre1b, Dcn, Dcp1b, Dctn6, Dctpp1, Dcun1d5, Dcxr, Ddah1, Ddc, Ddhd1, Ddit3, Ddit4, Ddr1, Ddx1, Ddx10, Ddx18, Ddx19b, Ddx20,
Ddx21, Ddx23, Ddx27, Ddx39a, Ddx49, Ddx52, Ddx54, Ddx59, Dennd2d, Desi1, Det1, Dguok, Dhps, Dhrs7, Dhrs7b, Dhtkd1, Dhx16, Dhx30, Dhx38, Dhx58, Diablo, Dimt1, Dio1, Dipk2a, Dkc1,
Dlgap1, Dlgap4, Dll1, Dmac2, Dmac2l, Dmgdh, Dnaaf5, Dnaaf8, Dnaaf9, Dnaja2, Dnaja4, Dnajb9, Dnajc10, Dnajc12, Dnajc2, Dnajc5, Dnajc7, Dnlz, Dnm1l, Dnph1, Dohh, Donson, Dpcd, Dpf2, Dph3,
Dph5, Dpm2, Dpp4, Dpp6, Dpp8, Dpt, Dpy19l3, Dpy30, Dpyd, Dpys, Dram1, Drgx, Dstl1, Dtwd1, Dus4l, Dusp10, Dusp19, Dync2i1, Dynll2, DYNLT1A, Dynlt2b, Dyrk1a, Dyrk2, Dzip3, E2f1,
E2f5, Ebna1bp2, Echdc2, Echdc3, Edem1, Eed, Eef1akmt1, Eef1akmt2, Eef1b2, Eef1d, Eef1e1, Eef1g, Efcab7, Efna1, Efna5, Ehd4, Ehhadh, Eif1-ps3, Eif1ad, Eif1ax, Eif2b1, Eif2b2, Eif2b3, Eif2d, Eif2s1,
Eif2s2, Eif2s3, Eif3a, Eif3f, Eif3g, Eif3i, EIF3J1, Eif3k, Eif3l, Eif3m, Eif4a3, Eif4b, Eif4e2, Eif4ebp1, Eif4ebp3, Eif4g2, Eif5a, Eif5a2, Eif6, Elapor1, Elmod3, Eloa, Elovl5, Elp5, Elp6,
Emc6, Emc7, Emc8, Emg1, Enc1, Enpp3, Epcam, Epha2, Ephx1, Epm2aip1, Epn2, Erbb2, Ercc1, Ergic1, Eri2, Erln, Ermard, Erp44, Esf1, Esrra, Etf1, Etfbkmt, Etfdh, Etfrf1, Ethe1,
Etnk2, Evc, Exoc5, Exog, Exosc1, Exosc7, Exosc8, Exosc9, Exph5, Extl1, Ezr, F12, Faap20, Fabp12, Fabp2, Fabp7, Fads1, Fads2, Fads3, Fam110a, Fam124a, Fam13a, Fam13c, Fam151b, Fam174a,
Fam174c, Fam216a, Fam220a, Fam241b, Fam3c, Fam89a, Fam89b, Fam98b-ps1, Farp2, Farsa, Fasn, Fastkd2, Fastkd3, Fat1, Fbxl15, Fbxl20, Fbxl4, Fbxl5, Fbxl8, Fbxo30, Fbxo5, Fcf1, Fcna, Fdx2, Fdxacb1,
Fech, Fem1b, Fen1, Fgd5, Fgf1, Fgfbp3, Fgfr3, Fgfr4, Fggy, Fgl1, Fgr, Fhip1b, Fhit, Fip1l1, Fkbp11, Fkbp2, Fkbp5, Fkbpl, Flad1, Flvcr2, Flywch2, Fmo4, Fndc4, Fnta, Pfas, Foxh1,
Foxj2, Frat2, Frmd8, Frs2, Fsaf1, Fstl3, Ftcd, Ftsj3, Fuca2, Fundc2, Fxr1, Fxyd1, Fzd4, Fzr1, G0s2, G6pc3, Gadd45a, Gar1, Gars1, Gart, Gas5, Gas6, Gatad2a, Gatc, Gbp7,
Gca, Gcdh, Gcgr, Gckr, Gclc, Gclm, Gdap2, Gde1, Gdf15, Gemin2, Gemin8, Get3, Ggh, Ggt5, Gin1, Gins4, Gipc1, Gjb1, Glrx2, Glrx3, GM14744, GM20498, GM50478, GM7935, Gmfb,
Gmnn, Gna12, Gnai3, Gnat1, Gnb1, Gnl2, Gnl3, Gnmt, Gnpda1, Golt1b, Gorab, Gosr1, Gpatch11, Gpatch4, Gpbp1, Gphn, Gpld1, Gpn2, Gpnmb, Gpr137b, Gpr146, Gpr15lg, Gps1, Gpt, Gpt2,
Gpx2, Gramd2b, Grwd1, Gsdmd, Gsk3b, Gstcd, Gsta3, Gstm3, Gstm7, Gstz1, Gtf2f1, Gtf2f2, Gtf2h1, Gtf3a, Gtpbp10, Gtpbp4, Gucy1b2, Gucy2c, Guk1, Gulo, Gyg1, H19, H1f0, H1f6, H2AW,
H3c1, H6pd, Hacd1, Hacl1, Hamp, Hapstr1, Hars1, Hars2, Hat1, Haus4, Haus6, Haus7, Hbb-b1, Hbs1l, Hccs, Hcfc2, Hdc, Hdgf, Hdip1, Heatr1, Heatr4, Hebp2, Heca, Helq, Hexim1,
Hey1, Hgd, Hgfac, Hgs, Hid1, Higd1a, Hipk3, Hmces, Hmgcr, Hmgn3, Hnrnpa1, Hnrnpa2b1, Hnrnpdl, Hnrnph1, Homer1, Hook1, Hpf1, Hpse, Hscb, Hsd17b10, Hsd17b4, Hsdl2, Hsf1, Hsp90ab1, Hspa14,
Hspa4l, Hspb1, Hspb8, Hspbap1, Hspbp1, Hspd1, Hsph1, Htatip2, Htra1, Hycc2, Ica1, Icoslg, Id1, Id4, Idh2, Idnk, Ifgga2l1, Ifi27l2a, Ifi30, Ifi35, Ifit1, Ifit2, Ifit3, Ifrd1, Ifrd2,
Ift25, Ift27, Ift57, Ift74, Ift81, Igf2bp3, Igf2r, Igfals, Igfbp2, Igfbp3, Igtp, Ikbip, Il13ra2, Il18bp, Il1rap, Il33, Il3ra, Il6r, Ilf2, Ilf3, Ilkap, Immp2l, Impact, Impdh2, Inhba,
Inhbc, Inhbe, Inip, Inmt, Ino80b, Ino80c, Inppl1, Insig2, Ints13, Ints14, Ints3, Ipmk, Ipo11, Ipo13, Ipo4, Ipo5, Ipo7, Iqgap2, Irak1bp1, Irak2, Irf7, Irf9, IRGM1, Irgm2, Irs3,
Irx1, Isg20, Isoc2a, Itga6, Itgav, Itgb1, Itgb1bp1, Itih1, Itpr1, Itpr2, Itsn2, Ivd, Ivns1abp, Iws1, Jagn1, Jarid2, Jmjd6, Jmjd8, Josd2, Jpt1, Jun, Kansl2, Kat14, Kat2a, Kat2b,
Katna1, Katnb1, Katnbl1, Kbtbd2, Kcmf1, Kctd13, Kctd9, Kdm5c, Kgd4, Khnyn, Kiaa0040, Kif16b, Kif3a, Kifap3, Kifc2, Kifc3, KIS2, Klf11, Klf4, Klf6, Klhdc2, Klhdc8a, Klhl9, Klkb1, Kmt5a,
Kng2, Kpnb1, Krr1, Krt18, Krt87, Kynu, L3mbtl2, Lama3, Lancl1, Large1, Las1l, Lcn2, Ldhd, Ldlr, Lect2, Lepr, Letm2, Lgals2, Lgals3, Lgalsl, Lgsn, Lhpp, Lima1, Lin7a, Lin7c,
Lipc, Llph, Lmna, Lmo7, LOC100365089, LOC100909491, LOC100909928, LOC100910237, LOC100911038, LOC100911534, LOC100911627, LOC100912002, LOC100912031, LOC100912041, LOC100912167, LOC100912602, LOC100912606, LOC102547700, LOC102548944, LOC102549264, LOC102549726, LOC102550606, LOC102552369, LOC102552625, LOC102554026,
LOC102554403, LOC102554695, LOC102554796, LOC102555928, LOC102556004, LOC102557498, LOC120102855, LOC500013, LOC501038, LOC684841, Lpin1, Lpl, Lratd2, Lrba, Lrp1, Lrp3, Lrp5, Lrrc42, Lrrc51, Lrrc59, Lrrfip1, Lrrfip2, Lrtm2, Lsg1, Lsm1,
Lsm10, Lsm12, Lsm3, Ltc4s, Ltn1, Lto1, Ltv1, Luc7l1, Lurap1l, Lyar, Lyrm1, Lyrm2, Lyrm9, Lysmd2, Lyst, Lyve1, Lztfl1, Mad2l1, Mad2l2, Maff, Maged2, Magee1, Magi3, Magix, Mak16,
Malsu1, Man1a1, Man1b1, Man2b1, Manba, Map1lc3a, Map1s, Map3k4, Map3k6, Map7, Mapk1ip1, Mapk1, Mapk9, Mapre1, Mapre3, Marcks, Masp2, Mat2a, Mbd1, Mbd2, Mbd3l1, Mbip, Mbl1, Mbnl2, Mbnl3,
Mboat1, Mbtps2, Mccc1, Mccc2, MCHM2, Mcm4, Mcm6, Mcrip2, Mcur1, Mdh1, Mdm2, Mdn1, Me2, Me3, Mecr, Med10, Med13, Med17, Med21, Med30, Med6, Med9, Meox2, Mesd, Metap1,
Mettl13, Mettl26, Mettl3, Mex3c, Mfge8, Mfsd1, Mgat2, Mgat4b, Mgme1, Mgp, Mib2, Midn, Mief2, Miga1, Mims1, Mims2, Mindy3, Miox, Mipol1, Mix23, Mkks, Mkrn1, Mkrn2, Mlf2, Mllt10,
Mllt3, Mllt6, Mlxipl, Mmd, Mmgt2, Mmp12, Mms22l, Mmut, Mnat1, Mob1b, Mon1a, Morc4, Morf4l2, Mpeg1, Mphosph10, Mphosph6, Mpnd, Mpv17l2, Mreg, Mrm3, Mrpl12, Mrpl13, Mrpl19, Mrpl21, Mrpl22,
Mrpl24, Mrpl35, Mrpl38, Mrpl39, Mrpl45, Mrpl46, Mrpl47, Mrpl49, Mrpl51, Mrpl53, Mrpl55, Mrpl58, Mrps14, Mrps18a, Mrps18b, Mrps2, Mrps22, Mrps30, Mrps31, Mrps7, Mrs2, Mrtfb, Mrto4, Ms4a6a, Msi2,
Msl3, Msrb2, Msto1, Mtap, Mterf3, Mtfmt, Mtg2, Mtmr2, Mtmr7, Mto1, Mtpap, Mtpn, Mtrf1l, Mtx3, Mup4l1, MUP8, Mvb12a, Mx1, Mx2, Mybbp1a, Mybl1, Myc, Dtnb, Mylk, Myo1d,
Myo5b, Myo6, N4bp2, Naa15, Naa16, Naa20, Naa30, Naaa, Nacc2, Nampt, Nap1l1, Nars1, Nasp, Nat9, Nbn, Ncald, Ncaph2, Ncdn, Nceh1, Nde1, Ndrg2, Ndufa7, Ndufaf1, Ndufaf4, Ndufaf5,
Ndufaf7, Nectin2, Nectin3, Nedd8, Cdk8, Nefl, Nefm, Nek6, Neurl3, Nfe2l2, Nfia, Nfil3, Nfyb, Ngdn, Nhej1, Nhsl3, Nifk, Nip7, Nipal2, Nipsnap3b, Nit2, Nkiras1, Nkiras2, Nle1, Nmd3, Nme1,
Nme2, Nme4, Nme6, Nme7, Nmt2, Nnt, Nob1, Noc2l, Noc4l, Nol11, Nol12, Nol6, Nol8, Nol9, Nolc1, Nop14, Nop16, Nop2, Nop56, Nop58, Nop9, Npas2, Npdc1, Nqo1, Nr1d2,
Nr2c1, Nr2c2ap, Nr3c1, Nr3c2, Nrbp2, Nrcam, Nrep, Nrg1, Nsa2, Nsd1, Nsd3, Nsdhl, Nsf, Nsmce2, Nsun2, Nsun5, Nt5c3b, Nt5e, Nthl1, Ntmt1, Nubp2, Nucleolin, Nudcd1, Nudt4, Nudt5,
Nudt9, Nup133, Nup160, Nup205, Nup43, Nup54, Nup85, Nup93, Nup98, Nupr1, Nus1, Nutf2, Nvl, Nxpe2, Nxt1, Oaf, Oas1a, Obp3, Ociad2, Odc1, Odf2l, Ogfod1, Ogg1, Ola1, Onecut2,
Opa3, Oplah, Opn3, Orc2, Orc3, Orc4, Orc5, Orc6, Osbpl5, Osgepl1, Osgin1, Osgin2, Otc, Otub2, Otud4, Otud7b, Oxld1, Oxsm, P2rx7, P2ry1, P2ry2, Pa2g4, Pabpc1l2a, Pabpc4, Pacrgl,
Pacs2, Pacsin2, Pafah1b1, Pafah1b2, Pafah1b3, Pagr1, Pak1ip1, Pald1, Palm2akap2, Pals1, Pals2, Pank4, Paox, Papola, Papss1, Papss2, Paqr9, Parp6, Parp9, Parva, Patl1, Pawr, Paxx, Pbdc1, Pbsn,
Pbx3, Pbxip1, Pcbp2, Pcca, Pccb, Pcgf3, Pcgf5, Pcgf6, Pcnx4, Pcp4l1, Pcsk5, Pcsk6, Pcyt2, Pdcd11, Pdcd2, Pdcd2l, Pdcd6ip, Pdcl3, Pde6d, Pdgfa, Pdgfc, Pdgfrb, Pdia4, Pdk1, Pdk2,
Pdlim7, Pdp1, Pdrg1, Pdxdc1, Pdzrn3, Pef1, Peli2, Pelo, Perp, Pes1, Pet100, Pex19, Pex39, Pfdn2, Pfdn4, Pfkl, Pgam5, Pgcka1, Pgm2l1, Pgp, Pgrmc2, Pgs1, Phactr1, Phax, Phc1,
Phf19, Phf20, Phf20l1, Phf23, Phf5a, Phf6, Phf7, Phf8, Phgdh, Phkb, Phlda2, Phlda3, Phtf1, Phtf2, Phyhd1, Pias2, Pias3, Pias4, Pigs, Pigy, Pih1d1, Pik3c2g, Pin1, Pinx1, Pip4p2,
Pithd1, Pitpnm1, Pklr, Pkn2, Pla2g12a, Pla2g15, Pla2g6, Plaa, Plbd1, Plcb1, Plce1, Plcxd2, Pld1, Pld3, Plek2, Plekhb1, Plgrkt, Plin2, Plin3, Plk2, Plpp2, Plpp3, Plrg1, Plscr1, Plxna2,
Pm20d2, Pmepa1, Pmm1, Pmm2, Pms1, Pnisr, Pnkd, Pnn, Pno1, Pnpt1, Pnrc2, Poc5, Poglut3, Pogz, Polb, Pold2, Pold3, Polg2, Polr1a, Polr1b, Rpa2, Polr1c, Polr1d, Polr1e, Polr1f, Polr1g,
Polr2e, Polr2g, Polr2m, Polr3c, Polr3d, Polr3g, Pon3, Pop1, Pop4, Pop7, Popdc2, Postn, Pot1, Ppa2, Ppan, Ppard, Ppic, Ppid, Ppie, Ppif, Ppih, Ppil1, Ppil3, Ppl, Ppm1g,
Ppm1k, Ppp1r12a, Ppp1r2, Ppp1r3b, Ppp1r7, Ppp2cb, Ppp2r1b, Ppp2r2a, Ppp2r2d, Ppp4r3a, Ppp4r3b, Pprc1, Praf2, Prcd, PRDX2-PS2, Prdx6-ps2, Prelid3b, Prepl, Prex1, Prim1, Prkaa1, Prkcz, Prlr, Prmt2, Prmt3,
Prmt5, Prmt7, Proc, Prodh1, Prodh2, Prpf3, Prpf38a, Prpf4, Prpf40a, Prps2, Prpsap2, PRSS43, Prtg, Prune1, Prune2, Psmb9, Psmc2, Psmc4, Psmd13, Psmd14, Psmd6, Psme4, Psmg2, Psmg3, Psmg4,
Pstk, Pter, Ptger3, Ptges2, Ptgfrn, Ptgis, Ptgr1, Ptk2b, Ptpn23, Ptprb, Ptprd, Ptprf, Ptprj, Ptprk, Ptprm, Ptprn, Ptprs, Ptrh2, Ptrhd1, Pttg1, Puf60, Pus1, Pus3, Pvr, Pxdc1,
Pxdn, Pxmp2, Pycr2, Pygb, Pygl, Qprt, Qrsl1, Qtrt1, R3hdm2, Rab10, Rab21, Rab24, Rab27a, Rab30, Rab34, Rab3d, Rab3ip, Rab40b, Rab5if, Rabep1, Rabepk, Rabgap1l, Rabggta, Rabggtb, Rac1,
Rad17, Rad23b, Rad51c, Rae1, Rai14, Rala, Ralgapa1, Ramac, Rangrf, Raph1, Rarres1, Rars1, Rasa1, Rassf1, Rbbp7, Rbbp8, Rbck1, Rbl2, Rbm10, Rbm17, Rbm18, Rbm33, Rbm34, Rbm42, Rbm8a,
Rbp1, Rbp7, Rbpj, Rbpms, Rcan2, Rcbtb1, Rcbtb2, Rcc2, Rcn2, Recql5, Reep3, Reep5, Rell1, Rell2, Reps1, Rere, Resp18, Rexo2, Rfc2, Rfc3, Rfc4, Rfng, Rfx7, Rgl2, Rgs16,
Rgs5, Rhbdd3, Rhbdf1, Rhbdf2, Rhob, Rhobtb3, Rhoc, Ribc1, Rig1, Ring1, Rint1, Riok2, Riok3, Riox1, Riox2, Ripk2, Ripk3, Rmdn2, Rmi1, Rnase1l2, Rnase4, Rnaseh2a, Rnaseh2c, RNASET2A, Rnd2,
Rnf125, Rnf126, Rnf138, Rnf151, Rnf20, Rnf213, Rnf25, Rnf39, Rnls, Rnmt, Rpap2, Rpf2, Rph3al, Rpl13a, Rpl14, Rpl18, Rpl18a, Rpl19, Rpl22, Rpl23a, Rpl26l1, Rpl27a, Rpl4, Rpl6, Rplp0,
Rplp2, Rpp14, Rpp25, Rpp30, Rpp38, Rpp40, Rprd1a, Rps11, Rps23, Rps27l, RPS4L, Rps5, Rps6ka4, Rps6kb1, Rps8, Rpusd4, Rad1, Rragc, Rragd, Rras2, Rrp1, Rrp12, Rrp15, Rrp1b, Rrp7a,
Rrp8, Rrp9, Rrs1, Rsad2, Rsrp1, RT1-CE5, RT1-Da, Rt1-ec2, RT1-S3, Rtca, Rtcb, Rtp4, Ruvbl1, Ruvbl2, Rxra, Rybp, RYK-PS1, S100a10, S100a11, S100a9, S100g, S1pr1, Samd8, Sanbr, Sardh,
Sars1, Sass6, Sat2, Saxo6, Sc5d, Scaf11, Scamp1, Scamp4, Scamp5, Scarb1, Scarb2, Scd, Scfd2, SCPRO2, Scyl2, Sdad1, Sdc2, Sdf2l1, Sdr39u1, Sdsl, Sec16b, Sec63, Sectm1b, Sel1l, Selenoh,
Selenon, Senp2, Senp3, Senp6, Sephs1, Serpina11, Serpina4, Sesn1, Sesn3, Sestd1, Setd4, Setd7, Sez6, Sf1, Sf3a3, Sfmbt1, Sfxn4, Sfxn5, Sgcb, Sgk1, Sgms1, Sh2b1, Sh2b3, Sh3bp4, Sh3gl3,
Sh3glb1, Sh3yl1, Shank2, Shkbp1, Shld2, Shpk, Shq1, Shtn1, Sigirr, Sik1, Sike1, Sil1, Sin3a, Sin3b, Siral2, Sirt7, Skic8, Skida1, Slain2, Slc10a1, Slc13a3, Slc13a4, Slc16a10, Slc16a13, Slc16a6,
Slc17a2, Slc17a4, Slc18a1, Slc18b1, Mtx1, Slc19a2, Slc1a2, Slc1a6, Slc20a1, Slc20a2, Slc22a1, Slc22a15, Slc22a17, Slc22a23, Slc22a8, Slc23a2, Slc25a12, Slc25a13, Slc25a14, Slc25a23, Slc25a24, Slc25a25, Slc25a28, Slc25a3, Slc25a33,
Slc25a38, Slc25a4, Slc25a48, Slc27a5, Slc28a2, Slc2a5, Slc30a10, Slc33a1, Slc35e3, Slc37a4, Slc38a3, Slc39a10, Slc39a4, Slc39a6, Slc3a2, Slc41a2, Slc45a3, Slc46a1, Slc4a1ap, Slc60a2a, Slc66a3, Slc6a4, Slc6a6, Slco1a1, Slco1a6,
Slco1b2, Slco2a1, Slco2b1, Slfn3, Slfn5, Slirp, Sltm, Slx4ip, Smad2, Smad5, Smagp, Smarca2, Smarca4, Smarca5, Smarcad1, Smarcal1, Smarcb1, Smc5, Smco4, Smg5, Smg8, Smim1, Smim11, Smim14, Smim29,
Smn1, Smoc1, Smpd2, Smpd4, Smpdl3b, SMS-PS, Smtnl2, Smyd2, Smyd5, Snap29, Snapc1, Snapc2, Snapc5, Snrnp40, Snrpa1, Snrpd2, Snrpd3, Snrpf, Snx10, Snx16, Snx6, Snx7, Son, Sox7, Spa17,
Spag9, Spast, Spata6, Spata7, Spats2, Spc24, Spcs1, Spdl1, Spg7, Spin4, Spink1, Spire1, Sppl2a, Spring1, Spryd3, Spsb3, Spsb4, Sptbn1, Sptlc2, Sptssa, Srd5a3, Srebf2, Srek1, Srfbp1, Srgap2,
Sri, Srp19, Srpk1, Srrd, Srxn1, Ssrp1, Ssu72, Ssx2ip, St6gal1, St8sia3, Stac3, Stambp, Stard13, Stat1, Stau2, Steap3, Stim2, Stip1, Stk24, Stn1, Strn, Stt3a, Stub1, Styxl1, Sub1,
Suclg2, Sugct, Sugt1, Sult1a1, Sult1c2a, Sult1c3, Sumo2, Suox, Supt20h, Susd2, Svip, Sync, Syncrip, Syne2, Synm, Synpo, Sys1, Szrd1, Tacc2, Taf1c, Taf1d, Taf4b, Taf6l, Tamm41, Tardbp,
Tars3, Tatdn2, Tatdn3, Tbc1d1, Tbc1d25, Tbc1d31, Tbc1d9, Tbcel, Tbl3, Tbpl1, Tbrg4, Tc2n, Tceal9, Tcf20, Tcirg1, Tcp1, TCPM1, Tdp1, Tdrd3, Tefm, Tent2, Tent5c, Tex10, Tex2, Tex30,
Tfam, Tfb1m, Tfcp2, Tff3, Tfpt, Tfr2, Tfrc, Tgif1, Tgm1, Thap7, Them4, Them7, Thg1l, Thnsl1, Thoc1, Thoc6, Thoc7, Thop1, Thrsp, Thumpd3, Thyn1, Timcc, Timeless, Timm17a, Timm21,
Timm8a1, Timm8b, Timm9, Timp1, Tinf2, Tjp2, Tkfc, Tlcd1, Tlcd3a, Tle2, Tm2d1, Tm7sf2, Tm9sf3, Tma16, Tmbim7, Tmcc2, Tmco6, Tmed3, Tmem106b, Tmem109, Tmem120a, Tmem123, Tmem131, Tmem135, Tmem140,
Tmem144, Tmem147, Tmem14a, Tmem164, TMEM167, Tmem184b, Tmem184c, Tmem219, Tmem234, Tmem245, Tmem41a, Tmem43, Tmem47, Tmem69, Tmem79, Tmub1, Tmx1, Tnfrsf12a, Tnpo1, Tom1l2, Tomm20, Tomm5, Tomm6, Tomm70, Top2a,
Tp53inp1, Tp53inp2, Tp53rkb, Tpd52, Tpd52l2, Tpgs1, Tpgs2, Tpi1, Tpm3, Tradd, Traf4, Trappc13, Trappc14, Trappc4, Trappc6b, Trib3, Trim2, Trim28, Trim32, Trim41, Trim5, Trip10, Trip11, Trip12, Trip4,
Trip6, Trit1, Trmt1, Trmt10a, Trmt10b, Trmt6, Trmt61a, Trmu, Trnau1ap, Trub1, Tsc22d1, Tsc22d2, Tsc22d4, Tsen15, Tsen2, Tsen54, Tsku, Tspan6, Tspan8, Tspo, Tspyl4, Tsr1, Tstd3, Ttc1, Ttc27,
Ttc32, Ttc33, Ttc36, Ttc7a, Ttc8, Ttc9c, Ttpa, Tubb5, Tubb6, Tube1, Tubg1, Tubgcp2, Tusc3, Twnk, Twsg1, Txnl4b, Txnrd1, Tyms, Tysnd1, Tyw5, U2af1, U2af1l4, U2surp, Uba5, Uba6,
Uba7, Ubac1, Ube2f, Ube2j2, Ube2k, Ube2l3, Ube2m, Ube2n, Ube2v2, Ube3a, Ube3al1, Ubfd1, Ubl7, Ubqln1, Ubqln4, Ubr2, Ubr3, Ubtd2, Ubtf, Uchl3, Ufd1, Ugdh, Ugt2b1, Ugt2b34l1, Ugt2b7,
Ulk2, Umps, Unc45a, Unc5cl, Upb1, Uqcc4, Urb1, Uri1, Uroc1, Usf3, Usp1, Usp10, Usp15, Usp18, Usp2, Usp3, Usp46, Usp6nl, Usp9x, Uspl1, Utp14a, Utp15, Utp20, Utp25, Utp3,
Utp4, Vamp3, Vangl1, Vasn, Vasp, Vbp1, Vcf2, Vdac2, Veph1, Vipr1, Vma12, Vnn1, Vps13c, Vps36, Vps37a, Vps45, Vwa8, Vxn, Wapl, Wasl, Wbp4, Wdfy2, Wdr12, Wdr3, Wdr43,
Wdr70, Wdr73, Wdr74, Wdr75, Wdtc1, Wee1, Whr1, Wnk1, Wrap53, Wrnip1, Wsb2, Wwc3, Xab2, Xpnpep3, Xpo1, Xpo4, Xrcc4, Xrcc5, Xtbd1, Xylb, Yaf2, Yars2, Yipf2, Yju2b, Yrdc,
Ywhab, Ywhag, Ywhaq-ps1, Ywhaz, Zbed3, Zbtb17, Zbtb20, Zbtb35, Zbtb48, Zbtb8os, Zc3h14, Zc3h15, Zc3h8, Zc4h2, Zcchc10, Zcrb1, Zdhhc13, Zdhhc18, Zdhhc2, Zfand2a, Zfand2b, Zfas1, Zfp143, Zfp148, Zfp202,
Zfp207, Zfp266, Zfp410, Zfp511, Zfp512, Zfp593, Zfp612, Zfp622, Zfp639, Zfp652, Zfp664, Zfp672, Zfp68, Zfp688, Zfp703, ZFP750, Zfp772, Zfp955a, Zfr, Zfyve1, Zfyve19, Zkscan1, Zkscan5, Zmym1, ZNF35,
ZNF428, Znf865, Zng1a, Znhit3, Znhit6, Znrd2, Znrf1, Znrf2, Zpr1, Zranb2, Zscan18, Zswim7, Zwint, Zzz3

Gene list: 7d TAA
